CPC007 VCAP 6H-ncgc00183406-01-10.0
Homo sapiens, Enrichr library LINCS L1000 Chem Pert

Set type: genes differentially expressed after treatment with a drug or compound
Resource: https://clue.io/

Up-regulated or higher (18):
ADCK2 BNIP3 COPS7B COPS8 DDX31 DLEC1 ERBIN FAM149B1 GABPB1 HMOX1 IL12A KCNA10 KCNA2 KCNK5 KIFC3 MVB12B NPM3 ZZEF1

Down-regulated or lower (15):
- AAK1 (AP2 associated kinase 1)
- ACTL8 (actin like 8)
- ADAM28 (ADAM metallopeptidase domain 28)
- ARTN (artemin)
- CALM1 (calmodulin 1)
- CASP10 (caspase 10)
- CCNL2 (cyclin L2)
- DNAH3 (dynein axonemal heavy chain 3)
- ERG (ETS transcription factor ERG)
- EVA1B (eva-1 homolog B)
- FGFR3 (fibroblast growth factor receptor 3)
- FOXD2 (forkhead box D2)
- FRMD8 (FERM domain containing 8)
- GYS1 (glycogen synthase 1)
- PLS1 (plastin 1)
